TNFAIP8L2
Homo sapiens, Harmonizome dataset LINCS L1000 CMAP CRISPR Knockout Consensus Signatures

tumor necrosis factor, alpha-induced protein 8-like 2.  (NCBI Entrez Gene Database, 79626)

Link: https://ncbi.nlm.nih.gov/gene/79626
Set type: gene perturbation
Association: gene-gene associations by differential expression of gene A following perturbation of gene B
Measurement: gene expression by L1000 assay

Increased expression (250):
CA2, TIMM22, IFI27, ANO10, HNMT, CD40, TM9SF3, ZDHHC6, MT1E, KLF6, LGALS4, CXCL12, CAV2, SCGB2A2, CXADR, PTGER4, SRGN, PITX3, ADIRF, CAMK2N1, MRPS16, MARCKS, PAK1, GATA6, DNAJA3,
CXCL9, CAV1, DEFB1, F2RL1, AKR1B10, MT1H, MT1G, PGF, CXCL10, JCHAIN, SPINT2, ALCAM, SULT1C2, FCGBP, HSPA13, MT1HL1, EVI2A, IGFBP4, CRK, ID3, CTNND1, MT2A, SCGB1D2, MT1F, PCK1,
MS4A12, HHEX, NVL, GBP1, SLC26A3, MXI1, DIRAS3, CTSG, H2AC6, H1-2, SATB2, SLC38A2, ABCG2, MS4A3, CXCL11, ARMCX2, CA4, KRT20, CCNB1, VCAM1, IFIT3, ADAMDEC1, MGST3, SGPP1, TANK,
MRPS28, TGFBR2, HSD11B2, ADAT1, SKAP2, KRT8, CDH1, SCGB2A1, CCR7, IFI44L, IFIT1, ZG16, PECR, UGT2A3, SLC38A1, BCAR3, SST, MMP1, UGT2B15, CITED2, MATN2, SLC17A5, ACTN1, PEA15, PLP1,
ATG5, GHITM, SH3BGRL, ADGRL4, CRABP1, AOC1, UGT2B17, AK4, ENPP2, GUCY2C, COL8A1, POT1, BCL2A1, PTPRK, RNASE2, COG7, SPINK1, HSD17B2, PLVAP, SNAI2, HOXB7, KLK7, CEP15, YIPF5, TUBB2A,
CTSD, MRPL39, TM4SF4, RPL39L, ACKR3, PRG2, ANXA10, BTG3, KRT7, BEX1, KYNU, NR5A2, SELE, FLNB, TYRP1, OLFM4, ABHD5, TKTL1, ID1, RIOK3, NDC1, ENOPH1, ENTPD1, ZFP36L2, ARL14,
CLDN8, IKZF5, LYRM2, MAB21L2, SNX11, C8orf33, IER2, CD69, ATP5F1C, COX17, PLAU, PLGRKT, MYOF, MT1X, ATP6V1C1, MACIR, KRT14, EAF2, BHLHE41, VAMP8, VNN1, PPDPF, TACC1, PSMA7, EREG,
ZZZ3, LRRC19, TFDP1, NELL1, CASP1, PUF60, AP4S1, REEP5, C1orf54, SLC2A10, SCUBE2, HSPD1, PTTG1IP, ALG8, CNIH4, MMP12, P2RY14, ANXA3, FAM162A, PDE8A, UVRAG, RMND1, GPR183, TMEM176B, OSTM1,
PLOD2, SEMA6A, H2BC5, RAB32, TCTN3, CGRRF1, FADD, SLC28A2, DDX21, SH3YL1, RCAN1, XRCC4, CLCA1, IL18, UQCRH, HAL, VPS26C, DNAJC6, TPD52, ARL6IP1, CCK, UBE2G2, CRABP2, SI, MYRF,
MRS2, CLC, NRCAM, CTTN, SUPV3L1, TCF21, SPINK2, PALLD, HMGN1, GTF2H1, THBD, INHBB, CCDC68, STEAP1, DNASE1L3, BCAS1, DMTF1, ATP6V1H, AKR1C3, SHTN1, SLC4A4, PDE4B, PLPP3, LASP1, DHRS2

Decreased expression (248):
TPPP3, DNMT3A, GNAS, SERPINF1, PLTP, LGR5, ASPN, MAGEA3, FBLN1, PCOLCE, CHKB, AGR2, DLK1, PCP4, TSPYL5, HSPA8, SIRT3, SYNGR3, LCN2, ABCC5, LEF1, MN1, CYFIP2, AQP3, PTGIS,
IFITM3, COCH, BIN1, STK26, FGFR3, VCAN, TGFBI, CEACAM5, MAGED1, PLCB1, SYNE3, MOXD1, MGP, ALDH1A1, ATP2A2, CFB, MYH11, NIBAN1, IL13RA2, MMP7, AK1, GCHFR, SORBS1, IFITM2, FILIP1L,
TBL1X, SFTPD, AEBP1, IGFBP2, C5AR1, CARMIL1, STUB1, FBLN2, INPP5A, HOXC6, BTBD3, SFTPA2, RBPMS, LDLRAD4, RAMP1, FOXJ1, SCGB1A1, TMEM158, PDE4A, TSPYL4, CACNA2D2, MSMB, PRKCZ, TMEM231, PDGFRL,
MYO5C, PPL, EFHC2, COL2A1, COL16A1, CUX1, IFITM1, HOPX, DBN1, USP7, PRF1, SYNE1, DCLK1, SDC2, FXYD1, DPT, SERPINB6, PLBD1, TPSAB1, TCF4, ZBBX, YBX3, EYA1, PELI1, SPAG6,
MAGEA12, EGFL6, GUCY1A1, IFI30, ENTPD3, FBN2, IL1RN, DCN, LAMA2, MXRA7, SLC19A2, ELN, EFHC1, PRAME, SKP2, COMP, TBC1D8, SERPINA1, NOTCH2, CD9, NSMF, C1QTNF3, PGC, PGD, GAS7,
WASF1, TMEM47, HMGN3, GSTA4, CCN5, HLA-DQA1, KCND3, ALDH3A1, IL17RB, DNAAF1, KRT15, DYNLL1, C4BPA, DEPTOR, CHRDL1, EHD3, GPNMB, THBS4, LAMC1, PRKCB, TBC1D16, ACP5, COBL, S100A12, GLUL,
LAMA5, NPY, EML3, PSD3, SOBP, NBL1, MLF1, IQSEC1, AGT, NELL2, OTUD3, TSPAN1, TRAF5, DESI1, PRELP, DNAI1, ADGRA3, CCDC69, WSB2, RTN1, TUBB2B, CEL, MFHAS1, IKBKE, NEIL1,
SLC1A3, AHNAK2, ELK3, SLC44A4, DES, NLGN4X, DACH1, MFAP4, GTPBP1, PSME4, ABHD2, DPYSL3, CRYM, NME5, ADCY1, RORA, ZDHHC11, LRRC23, TNC, SDS, GPRC5A, FAM8A1, GPC3, TCN1, KANK1,
CLXN, MAF, RBFOX2, DGKD, INHBA, IFT81, XYLT1, PCDH9, MAPKBP1, CTPS1, GRK5, NR2F1, NFATC1, TULP4, NPTN, FXYD5, KANK2, CHP1, HMGCS1, SPARC, CD8A, SLCO4A1, C1R, NFAT5, ALDH1A3,
SEPTIN9, KCNS3, SPRR2B, ARAP1, DPYSL2, AUTS2, CBX5, LIMS1, CYP4B1, SMAD7, LTF, VGLL4, CD84, CILP, AKR1C2, BPIFA1, TRIP6, PKP1, ZNF106, SQLE, MAPK13, CEACAM6, SSBP2
